Gene set: chlorphenesin-2279
Species: Homo sapiens
Database: Enrichr library Old CMAP
Set type: genes differentially expressed after treatment with a drug or compound
Resource: http://www.broadinstitute.org/cmap/

Up-regulated or higher (100):
PTCRA, PSD3, CD53, STX2, SSTR5, FABP3, MORC1, PDE9A, CTSF, WHRN, C10orf95, CCAR2, LCOR, SEPTIN9, ARHGEF17, LRP2, STAC, ST8SIA3, RXRB, CLSTN3, HOXA6, MIER2, CFAP70, ATXN3, CHST2,
CERS4, ACAN, BLTP1, ZFP36L1, ADRB2, PARP3, CBFA2T2, ENOX1, SYDE1, CD22, LOC157562, SLC22A7, GLRA3, VPS37A, ADM2, CSN3, MTSS2, SNX29P2, CXCL8, CYLD, SAG, GSK3A, PDE6B, GPER1, PHLDB1,
CROCCP3, COL4A3, CR1, HDAC6, SYNE3, CNN1, PPARD, MTCL2, INO80D, MAOB, ATN1, TBX5, C1QL1, TUBB4A, SULT1B1, ITIH2, SLC1A2, MDM2, ZNF518A, PCDHGA1, PPP2R1B, IL2, N4BP2L1, COL16A1, LYZL6,
CCR2, CRMP1, TLE4, CABP1, ABCB9, FRMD8, KCND3, RUNX1, PACS1, CD82, SLC25A30, CD47, CCDC40, SLCO2A1, PFKFB2, P2RX1, CD8A, ABCA2, DICER1, ZNF384, TUBB1, ADAMTS9, MYBPC3, BTG4, TRPM3

Down-regulated or lower (100):
- E4F1 (E4F transcription factor 1)
- SLC7A9 (solute carrier family 7 member 9)
- SOWAHC (sosondowah ankyrin repeat domain family member C)
- DNAH17 (dynein axonemal heavy chain 17)
- SPON2 (spondin 2)
- LYL1 (LYL1 basic helix-loop-helix family member)
- INF2 (inverted formin 2)
- POLL (DNA polymerase lambda)
- CAPN15 (calpain 15)
- CDK18 (cyclin dependent kinase 18)
- HP1BP3 (heterochromatin protein 1 binding protein 3)
- CUL9 (cullin 9)
- ZNF37BP (zinc finger protein 37B, pseudogene)
- OLFML3 (olfactomedin like 3)
- RHOBTB2 (Rho related BTB domain containing 2)
- TCP10L3 (t-complex 10 like 3 (pseudogene))
- UPP1 (uridine phosphorylase 1)
- ZNF652 (zinc finger protein 652)
- RAB3IL1 (RAB3A interacting protein like 1)
- GADD45G (growth arrest and DNA damage inducible gamma)
- AP4M1 (adaptor related protein complex 4 subunit mu 1)
- NME5 (NME/NM23 family member 5)
- PRDM16 (PR/SET domain 16)
- IFI35 (interferon induced protein 35)
- ZBTB48 (zinc finger and BTB domain containing 48)
- CFAP45 (cilia and flagella associated protein 45)
- C11orf21 (chromosome 11 open reading frame 21)
- CD34 (CD34 molecule)
- CNTN1 (contactin 1)
- RECQL4 (RecQ like helicase 4)
- TRAIP (TRAF interacting protein)
- TBC1D19 (TBC1 domain family member 19)
- NCALD (neurocalcin delta)
- RCAN3 (regulator of calcineurin 3)
- HERC5 (HECT and RLD domain containing E3 ubiquitin protein ligase 5)
- CHMP7 (charged multivesicular body protein 7)
- ALPK1 (alpha kinase 1)
- WDR62 (WD repeat domain 62)
- GPX2 (glutathione peroxidase 2)
- YY2 (YY2 transcription factor)
- HYI (hydroxypyruvate isomerase (putative))
- FLJ11710
- SLPI (secretory leukocyte peptidase inhibitor)
- HOXC8 (homeobox C8)
- LAMB3 (laminin subunit beta 3)
- PIM1 (Pim-1 proto-oncogene, serine/threonine kinase)
- WDR91 (WD repeat domain 91)
- PLCD1 (phospholipase C delta 1)
- FAM76A (family with sequence similarity 76 member A)
- MBNL3 (muscleblind like splicing regulator 3)
- INKA2 (inka box actin regulator 2)
- TRIM21 (tripartite motif containing 21)
- SNTA1 (syntrophin alpha 1)
- SLC20A2 (solute carrier family 20 member 2)
- SLC5A5 (solute carrier family 5 member 5)
- NEUROD4 (neuronal differentiation 4)
- CRY2 (cryptochrome circadian regulator 2)
- GNG13 (G protein subunit gamma 13)
- LMO2 (LIM domain only 2)
- ABCA7 (ATP binding cassette subfamily A member 7)
- BMP15 (bone morphogenetic protein 15)
- ABLIM3 (actin binding LIM protein family member 3)
- UPK3B (uroplakin 3B)
- ZNF862 (zinc finger protein 862)
- MATK (megakaryocyte-associated tyrosine kinase)
- NYNRIN (NYN domain and retroviral integrase containing)
- KRT13 (keratin 13)
- GLRA1 (glycine receptor alpha 1)
- C3 (complement C3)
- ZNF365 (zinc finger protein 365)
- BATF (basic leucine zipper ATF-like transcription factor)
- SCHIP1 (schwannomin interacting protein 1)
- NPFFR1 (neuropeptide FF receptor 1)
- H2BC17 (H2B clustered histone 17)
- CLCF1 (cardiotrophin like cytokine factor 1)
- PARD6A (par-6 family cell polarity regulator alpha)
- CCDC121 (coiled-coil domain containing 121)
- CDK3 (cyclin dependent kinase 3)
- OR2F1 (olfactory receptor family 2 subfamily F member 1)
- DVL1 (dishevelled segment polarity protein 1)
- PPT2 (palmitoyl-protein thioesterase 2)
- ALG12 (ALG12 alpha-1,6-mannosyltransferase)
- MRPL41 (mitochondrial ribosomal protein L41)
- PIM2 (Pim-2 proto-oncogene, serine/threonine kinase)
- OVOL1 (ovo like transcriptional repressor 1)
- RAB36 (RAB36, member RAS oncogene family)
- AMT (aminomethyltransferase)
- VCPIP1 (valosin containing protein interacting protein 1)
- TRPC5 (transient receptor potential cation channel subfamily C member 5)
- PLA2G4C (phospholipase A2 group IVC)
- CNTRL (centriolin)
- PRAMEF11 (PRAME family member 11)
- TMEM120B (transmembrane protein 120B)
- FBXL6 (F-box and leucine rich repeat protein 6)
- TRMT44 (tRNA methyltransferase 44 homolog)
- ZNF197 (zinc finger protein 197)
- CUZD1 (CUB and zona pellucida like domains 1)
- FOXC1 (forkhead box C1)
- HOXC10 (homeobox C10)
- HERC6 (HECT and RLD domain containing E3 ubiquitin protein ligase family member 6)
